# CPC014 HEPG2 6H-gr-237-10.0

Organism: Homo sapiens
Source: Enrichr library LINCS L1000 Chem Pert
Set type: genes differentially expressed after treatment with a drug or compound
Resource: https://clue.io/

Up-regulated or higher (41):
ARL6IP1 FAIM PTK2B AMPD2 ADRA2A CARMIL1 HLF GAPDH NOSIP ABCA1 ABCD3 CA4 EPB41L2 ACSBG1 URI1 HEBP1 ACTL8 UTP14A ACO2 CLN5 HLTF NUSAP1 HNRNPH2 AOX1 OGFOD2
ADAMTS7 HDAC6 COQ8A CSNK1G1 RAC2 E2F3 LAP3 SMNDC1 ARHGAP33 CCR9 ACTL7B TBC1D1 ARHGAP35 KCTD5 FDFT1 EN1

Down-regulated or lower (43):
- IMPG1 (interphotoreceptor matrix proteoglycan 1)
- NRP1 (neuropilin 1)
- MTMR7 (myotubularin related protein 7)
- FAT1 (FAT atypical cadherin 1)
- ATP6V0E1 (ATPase H+ transporting V0 subunit e1)
- GABRR2 (gamma-aminobutyric acid type A receptor subunit rho2)
- SLC3A2 (solute carrier family 3 member 2)
- ITGA2B (integrin subunit alpha 2b)
- IPO7 (importin 7)
- EIF5A (eukaryotic translation initiation factor 5A)
- KYAT3 (kynurenine aminotransferase 3)
- SPINK2 (serine peptidase inhibitor Kazal type 2)
- ATF4 (activating transcription factor 4)
- OR10J1 (olfactory receptor family 10 subfamily J member 1)
- PLXNA1 (plexin A1)
- EGFR (epidermal growth factor receptor)
- CDK10 (cyclin dependent kinase 10)
- BBIP1 (BBSome interacting protein 1)
- GNPDA1 (glucosamine-6-phosphate deaminase 1)
- PSMD10 (proteasome 26S subunit, non-ATPase 10)
- SNHG20 (small nucleolar RNA host gene 20)
- DYRK1B (dual specificity tyrosine phosphorylation regulated kinase 1B)
- KNOP1 (lysine rich nucleolar protein 1)
- EYA2 (EYA transcriptional coactivator and phosphatase 2)
- RENBP (renin binding protein)
- CD27 (CD27 molecule)
- IL13RA1 (interleukin 13 receptor subunit alpha 1)
- ACKR2 (atypical chemokine receptor 2)
- ZNF862 (zinc finger protein 862)
- ECEL1 (endothelin converting enzyme like 1)
- BABAM2 (BRISC and BRCA1 A complex member 2)
- TLE1 (TLE family member 1, transcriptional corepressor)
- DPY19L2P2 (DPY19L2 pseudogene 2)
- ATP2A3 (ATPase sarcoplasmic/endoplasmic reticulum Ca2+ transporting 3)
- ANK2 (ankyrin 2)
- EHD1 (EH domain containing 1)
- FTSJ1 (FtsJ RNA 2'-O-methyltransferase 1)
- TSPOAP1 (TSPO associated protein 1)
- ICAM1 (intercellular adhesion molecule 1)
- DYNLL1 (dynein light chain LC8-type 1)
- CLEC7A (C-type lectin domain containing 7A)
- CNMD (chondromodulin)
- IKBKB (inhibitor of nuclear factor kappa B kinase subunit beta)
